MGS163 Human vastus lateralis spastic paraplegia v ctl PMID 15079007
Homo sapiens, Enrichr library SysMyo Muscle Gene Sets

Study: PMID:15079007
Set type: genes differentially expressed in disease samples or models against controls
Resource: http://sys-myo.rhcloud.com/

Down-regulated or lower (28):
- TMED10 (transmembrane p24 trafficking protein 10)
- RAB5A (RAB5A, member RAS oncogene family)
- KLC1 (kinesin light chain 1)
- DNM1L (dynamin 1L)
- KTN1 (kinectin 1)
- SYT1 (synaptotagmin 1)
- STXBP3 (syntaxin binding protein 3)
- BET1 (Bet1 golgi vesicular membrane trafficking protein)
- VAMP3 (vesicle associated membrane protein 3)
- RAB2A (RAB2A, member RAS oncogene family)
- SNX4 (sorting nexin 4)
- RAB6A (RAB6A, member RAS oncogene family)
- RAB4A (RAB4A, member RAS oncogene family)
- KIF5B (kinesin family member 5B)
- DNM2 (dynamin 2)
- CLIP1 (CAP-Gly domain containing linker protein 1)
- SNX3 (sorting nexin 3)
- RAB27A (RAB27A, member RAS oncogene family)
- RDX (radixin)
- AP3S1 (adaptor related protein complex 3 subunit sigma 1)
- RP11-73M18.2
- COG5 (component of oligomeric golgi complex 5)
- RAB1A (RAB1A, member RAS oncogene family)
- SNAP23 (synaptosome associated protein 23)
- CLTC (clathrin heavy chain)
- RABEP1 (rabaptin, RAB GTPase binding effector protein 1)
- TBCA (tubulin folding cofactor A)
- TBCE (tubulin folding cofactor E)
